CPC012 MCF7 6H-BRD-A63583287-10.0
Homo sapiens, Enrichr library LINCS L1000 Chem Pert

Set type: genes differentially expressed after treatment with a drug or compound
Resource: https://clue.io/

Up-regulated or higher (52):
- ADH5 (alcohol dehydrogenase 5 (class III), chi polypeptide)
- ADRA1A (adrenoceptor alpha 1A)
- ANKRD12 (ankyrin repeat domain 12)
- ANXA2P2 (annexin A2 pseudogene 2)
- AP3S2 (adaptor related protein complex 3 subunit sigma 2)
- APOE (apolipoprotein E)
- ARF6 (ARF GTPase 6)
- ASB4 (ankyrin repeat and SOCS box containing 4)
- ASRGL1 (asparaginase and isoaspartyl peptidase 1)
- CALCRL (calcitonin receptor like receptor)
- CASKIN2 (CASK interacting protein 2)
- CD81 (CD81 molecule)
- CDHR1 (cadherin related family member 1)
- CDK10 (cyclin dependent kinase 10)
- CLN3 (CLN3 lysosomal/endosomal transmembrane protein, battenin)
- DICER1 (dicer 1, ribonuclease III)
- ECEL1 (endothelin converting enzyme like 1)
- EP300 (EP300 lysine acetyltransferase)
- EPS8 (EGFR pathway substrate 8, signaling adaptor)
- ERGIC3 (ERGIC and golgi 3)
- ERLIN1 (ER lipid raft associated 1)
- FAM234B (family with sequence similarity 234 member B)
- FOXC2 (forkhead box C2)
- GAS2 (growth arrest specific 2)
- GRID2 (glutamate ionotropic receptor delta type subunit 2)
- HSP90B1 (heat shock protein 90 beta family member 1)
- HSPH1 (heat shock protein family H (Hsp110) member 1)
- IGHM (immunoglobulin heavy constant mu)
- IL16 (interleukin 16)
- ITGB3 (integrin subunit beta 3)
- KAT7 (lysine acetyltransferase 7)
- KHDRBS3 (KH RNA binding domain containing, signal transduction associated 3)
- LOXL1 (lysyl oxidase like 1)
- MEIS3P1 (Meis homeobox 3 pseudogene 1)
- MELK (maternal embryonic leucine zipper kinase)
- MYO1F (myosin IF)
- NBR1 (NBR1 autophagy cargo receptor)
- NPBWR2 (neuropeptides B and W receptor 2)
- NR2F6 (nuclear receptor subfamily 2 group F member 6)
- NREP (neuronal regeneration related protein)
- PMP22 (peripheral myelin protein 22)
- PRR5 (proline rich 5)
- PRY (PTPN13 like Y-linked)
- PTK2B (protein tyrosine kinase 2 beta)
- SH3BP5 (SH3 domain binding protein 5)
- SNHG20 (small nucleolar RNA host gene 20)
- SYNGR3 (synaptogyrin 3)
- TMEM258 (transmembrane protein 258)
- UBQLN2 (ubiquilin 2)
- VIPAS39 (VPS33B interacting protein, apical-basolateral polarity regulator, spe-39 homolog)
- ZNF586 (zinc finger protein 586)
- ZXDB (zinc finger X-linked duplicated B)

Down-regulated or lower (23):
- AIF1 (allograft inflammatory factor 1)
- ALDH7A1 (aldehyde dehydrogenase 7 family member A1)
- ALDOC (aldolase, fructose-bisphosphate C)
- ANO10 (anoctamin 10)
- ARID5B (AT-rich interaction domain 5B)
- CALD1 (caldesmon 1)
- CALU (calumenin)
- CCDC33 (coiled-coil domain containing 33)
- CCHCR1 (coiled-coil alpha-helical rod protein 1)
- CD3G (CD3 gamma subunit of T-cell receptor complex)
- CD4 (CD4 molecule)
- CDC14A (cell division cycle 14A)
- CNOT4 (CCR4-NOT transcription complex subunit 4)
- DSP (desmoplakin)
- ELK4 (ETS transcription factor ELK4)
- HNRNPL (heterogeneous nuclear ribonucleoprotein L)
- NALF2 (NALCN channel auxiliary factor 2)
- PDE4DIP (phosphodiesterase 4D interacting protein)
- SLC38A6 (solute carrier family 38 member 6)
- SPAG7 (sperm associated antigen 7)
- TMEM97 (transmembrane protein 97)
- ZSCAN12 (zinc finger and SCAN domain containing 12)
- ZYX (zyxin)
